Gene set: PHF14
Organism: Homo sapiens
Source: Harmonizome dataset CM4AI KOLF21J CRISPRi Gene Perturbation Atlas
Set type: gene perturbation
Association: gene-gene perturbation associations by differential expression of gene A following perturbation of gene B
Measurement: gene expression by RNA-seq
PHD finger protein 14.  (NCBI Entrez Gene Database, 9678)

Increased expression (270):
NR1I3, CD300LF, VN1R1, MISP, MIP, GREM2, GPR20, RFPL3, SNTN, CATSPERD, GABRA4, LRRC74B, ADH1A, KCNN4, LCNL1, OR2A1, CD27, CTXND1, CNR2, ITIH2, RTP1, HELLS, GNLY, MUC1, GALNTL5,
PABPC1L2A, PAG1, SLC5A1, SOX17, CSMD3, DMRTC1B, PAX7, GPR151, CELA3B, CELA3A, CCNB3, SCG2, IL5RA, FFAR4, PTH2, CHRNG, SLC15A5, SIGLEC1, OXT, ATOH1, VSX1, CYP26A1, ACOT12, JCHAIN, LGALS4,
TPPP, STOML1, NCCRP1, GNRHR, XCL1, NEU4, UMODL1, TRIM74, NRROS, DUXB, LRRC10B, SPINK14, ABCA4, PARP3, LRRC8C-DT, PKD2L1, TMPRSS6, ACSL5, OSTN, RNF183, PRG4, FOXD4L1, COX8C, LOC124906892, PTCHD3,
OPRM1, ROPN1B, IRF2-DT, H4C15, DNAAF6, TEX55, ITPRID1, CFAP97D1, GUCY1A1, ASDURF, PHF24, IRAG2, C7orf57, GJD2, PIWIL3, PTPRC, PRB4, CD300LG, DNMT3L, FRMD7, FCER2, FFAR2, NTRK1, CD5, SRMS,
WDR38, TNFRSF14, C1QL2, LZTS2, APOBEC4, LRIT3, CYP3A4, OLAH, IL31RA, CLIP4, MAL, DAO, PDE6C, FAM9C, CLRN2, HSPB9, BCO1, ISL2, ISL1, IL1B, COL17A1, CNGB3, THBD, PDZRN4, STMND1,
HK3, SIDT1, SLC17A8, SIGLEC11, NUTM2D, GPR50, SERPIND1, HSD17B13, NXNL1, QNG1, GCOM1, TMEM132E, TAS2R50, KIF21A, WFDC6, CPA3, ALDH3B1, TRIM50, PCDHGA4, PCDHGB1, LYL1, HCLS1, AMER2, OR14J1, EPHB3,
RP1, ASCL3, NKX6-1, CLEC2A, MRGPRX3, FXYD2, SDSL, GPR150, MS4A6A, SMCO3, SERPINB3, GOLGA8H, GOLGA8N, SGCA, GCNT3, TAS2R46, MT1A, DEFB134, PGR, RNF224, OR56B1, NCR3, TRPM8, RGS4, DUOXA1,
ATP6V0D2, THEM5, RBBP8NL, OR13G1, ENKUR, SLC12A8, LIX1, ROBO1, APRT, UBE2Z, PEX2, SEMA4D, H2AC6, PCDHGB6, MICB, FRMPD4, HCN1, USP2, PSMA1, AOC3, TRPC7, CRYBA1, H2AX, CCDC192, SLC24A2,
RABL3, AP4S1, NONO, ACOT7, KLHL13, API5, FLT1, CCS, C10orf67, MEP1B, MYBPC1, FDXR, RANGAP1, EDN1, RTL8A, ATP5MC2, BAZ1B, METTL9, UBALD1, LSM10, FZD3, DHX34, RUNDC3B, CAMK2G, RCE1,
RXYLT1, LAGE3, H2BC11, BNC2, ZNF18, SDF2, GARIN5A, ZBTB17, TMEM108, PDIA4, PCDHGB2, TPK1, PYGO2, SERPINB8, THAP1, RAB40A, SYNGR2, EHD1, ABCC9, CCNP, LRFN5, FBLN7, EEF1A1, FSTL5, TBCB,
CTDSP1, LOC112694756, MTG1, TM7SF3, PXK, BCKDHB, ZNF433, KDM5A, ZNF684, COL6A6, SOX5, RAB11FIP4, MATR3, XAB2, TOMM20, MYBL2, NDC1, TES, UBXN6, COL9A3

Decreased expression (131):
CFAP57, PHF14, XKRX, KCNAB1, LRRC36, ABCA9, GCSAM, TDRD6, OR56A4, TSGA10IP, AIPL1, EBF3, DPEP3, PPP1R3C, PABPC1L2B, SEC22B, SCRT2, CARD9, FADS6, C8orf74, TMIE, TTC22, CHCT1, SPNS2, GARIN2,
LRRTM1, ERFE, FCRLB, CLPSL1, POTEI, KLK13, SPAG6, PNLIPRP1, IL40, RASL10A, PAXBP1, RNH1, MMRN2, CFAP251, NDUFAF7, EPHX3, MEX3A, BTD, FBXO4, CDK10, TAB2, ANKS1B, LHX4, CDT1, TASP1,
BAIAP2, PPHLN1, CCT7, ZFP36, TMEM106C, OGFOD3, SIAE, ZNF875, PAQR4, KHK, MICAL3, KANK4, ZNF736, CLPSL2, PAPOLG, UNG, TRIM33, MRPL57, SOCS6, C12orf60, TMPRSS9, CDH18, PPM1H, TPH2, ATPSCKMT,
TOPORS, ACO1, HCN2, ZMAT4, ANO4, OGA, KCTD5, MLPH, CLHC1, PCDHA5, TRIM34, FBXO6, RBFA, TRAF1, ZBTB44, HDAC2, ADSS1, GGNBP2, APOC1, PEDS1, DNAAF2, ATP5IF1, DPP7, MCF2L, CNST,
ERVH48-1, WDR4, CDC25C, FCER1G, EZR, ZNF627, DHDH, PLSCR2, TSHR, FAM78A, SEC14L6, SLC15A2, SNCG, AQR, CGREF1, SMG7, NOL3, ABCB6, NFX1, PLEKHA4, VPS26A, TBC1D9, BOK, CREBRF, SLC35E2B,
PCGF3, UNC119B, MRGBP, NSL1, POT1, TK1
